# Genes Down-Regulated In Genes Changed In HDACi 106 Treated Vs Untreated Healthy Donor Blood Cells GSE30933

Organism: Mus musculus
Source: Enrichr library HDSigDB Mouse 2021
Set type: gene signatures collected for Huntington's disease research
Resource: https://www.hdinhd.org/

Genes (1533):
Coprs, Trem2, Nlrx1, Mok, Tfrc, Ccnl2, Phactr1, Spata20, Gtf2f1, Rpp40, Plpp3, Aarsd1, Psma5, Mpv17, Tmem176a, Hsd17b10, Fuca2, Pola2, Krt75, Tmed3, Rhbdd1, Blm, Bri3, Ndufa9, Csk,
Atp6v1h, Get3, Dhx58, Dhrs4, Hsd11b1, Ralb, Cyc1, Ceacam2, Ndufv2, Samm50, Stard8, Dcun1d5, Kxd1, Lyl1, Apeh, Clec7a, Hdgf, Nutf2, B4galt7, Rrp7a, Mpp1, Polr3d, Triobp, Dync2i2, Maip1,
Ska1, Zbtb32, Tnfrsf14, Ipo4, Pprc1, Trappc2l, Pgls, Mpdu1, Ctsc, Xaf1, Pold3, Josd2, Atic, Nfe2l1, Rbm4b, Pmm2, Tbcb, Fcgrt, Rbm18, Ctnnbl1, Lin9, Nudt3, Pnkd, Urod, Psmd1,
Slc25a13, Pex26, Slc46a1, Cldn23, Psmb6, Wdr55, Nhlrc2, Rmdn3, Dsn1, Bckdk, Glyctk, Cgas, Pilrb2, Trpv2, Mrpl11, Nup37, Aurkb, Dera, Slco2b1, Cxcl12, Prr11, Dhrs7b, Col23a1, Nhp2, Banf1,
Cbs, Slc11a2, Slc7a8, Enpp2, Spcs3, Nudt1, Rassf4, Kif11, Sgpl1, Kif14, Bst2, Sppl2a, Alg8, Toe1, Lrp8, Pdcd2, Utp4, Slc7a7, Ctns, Eng, Galnt13, Cdca8, Taok2, C2cd2, Tomm40,
Sidt2, Ubac1, Tsen2, Mcrip2, Timm21, Psma3, Calhm6, Tmco4, Rnls, Dhx33, Tor2a, Ciita, Slc36a1, Use1, Mrps7, Csf2, Spc25, Homer3, Farsa, Slc25a3, Nelfe, Atox1, Ttf2, Mal, Flvcr2,
Fanci, Rtp4, Rfx1, Kif22, Ascl2, Vps18, Ctsk, Pigw, Cdt1, Foxred1, Plvap, Gbp5, Rangap1, Mrpl12, Tnfrsf21, Melk, Mlkl, Arhgap10, Nup205, Ganab, Cyrib, Agmat, Pop1, Avl9, Adprs,
Trub2, Mvb12b, Ctsz, Ddt, Mybbp1a, Eipr1, Kcnj2, Mx2, H2ax, Commd10, Ufc1, Grwd1, Cdca2, Kcnj5, Derl3, Anxa2, Mfsd12, Slc35c1, Ogfr, Mipep, Mtg1, Nhlrc3, Ahsa1, Mul1, Cyb561d2,
Pbdc1, Erich1, Gnl2, Lsm6, Dolk, Pi4k2a, Tango2, Gbe1, Cdc23, Ddx39a, Cip2a, Commd1, Osbpl1a, Lilra5, Bcap31, Tns1, C1qbp, Bckdha, Palb2, Gys1, Yars2, Ap5s1, Ppcs, Ly6g5c, Rmi2,
Spats2l, Alg14, Thop1, Miip, Dctpp1, Slc37a2, Pax8, Mcm10, Limk1, Lrfn4, Spag7, Tuba1b, Phf19, Dctn3, Slc39a11, Pdcd5, Tmem143, Flii, Atf5, Cd81, Dcstamp, Ecsit, Gins2, Rad51d, Leo1,
Btk, Ccl11, Osbpl10, Ifi44, Trex2, Mgll, Psmb2, Hmox1, Prpf38a, Ube2l6, Ccnf, Fbp1, Mars1, Pak1ip1, Gpr137, Krt2, Slc25a10, Ibtk, Abhd2, Mrpl27, Sntb1, Sin3b, Dock7, Sema6b, Rbmx,
Mmp25, Nucb1, Hnrnpab, Acot7, Tuba1a, Neu1, Sh3pxd2b, Tifab, Mfsd1, Gemin6, Emc7, Ccdc134, Slc1a5, Pck2, Bub1, Nek6, Ppargc1b, Mlycd, Card6, Lgals9, Cyp27a1, Dnph1, Cenpe, Nrg1, Stxbp2,
Heatr1, Vash1, Creld2, Pomgnt1, Pam16, Coq7, Cenpp, Suv39h1, Dab2, Slc1a3, Zc3hc1, Actr3, Snrpd1, Sla2, Slc3a2, Atp13a1, Arhgap4, Cog7, Plk4, Lhfpl2, Aph1b, Sfpq, Cpt2, Rpf2, Nagk,
Slc38a5, Sh3bp1, Tm9sf1, Abhd16a, Wrn, Mrtfa, Chst14, Parp10, Polr1c, Cops6, Pla2g7, Itfg1, Pfkl, Dut, Cks2, Pnoc, Mphosph6, Ptma, Pomp, Glul, Itsn1, Dph2, Eif2b3, Npepl1, Urm1,
Hscb, Vrk1, Cd300lf, Pstpip2, Prxl2a, Epsti1, Tubb4b, Cacna2d3, Inppl1, Eno1b, Troap, Dis3l, Stk36, Cox15, Trappc9, E2f2, Atraid, Plxna1, Qtrt2, Lactb, Calu, Ifngr2, Nup93, Eif4a1, Vkorc1l1,
Cd163, Map3k11, Ctsl, Slc25a14, Parvb, Mtln, Spring1, Dcps, A2m, Spout1, Exo1, Mcm2, Acp2, Rnaseh2b, Gbp11, Psmd14, Cln6, Rcn1, Inf2, Rps7, Clta, Cpsf2, Top2a, Slc25a22, Med27,
Cluh, Sars2, Ankrd22, Cotl1, Kdelr2, Ell2, Pcbd1, Dpp3, Abhd14a, Mrpl24, Ddx10, Wdr5, B3gat3, Tab1, Sco2, Zup1, Mapkapk3, Ubd, Canx, Piwil2, Pole4, Amer1, Mb21d2, Alyreffm7, Nubpl,
Mrps17, Ints3, Lars2, Irf9, Ptrhd1, Pvrig, Dhx38, Il17f, Kcnma1, Ube2t, Slco4a1, Nusap1, Atg7, Mertk, St3gal5, Kcnk13, Gbp2b, Nln, Batf, Slc15a3, Fam91a1, Loxl3, Tspan4, Pdk3, Dusp3,
Mtfp1, Dram1, Pdia5, Slc29a3, Elac2, Zdhhc24, Gfm1, Dus3l, Renbp, Lamp5, Atp6v0b, Vps35l, Armc6, Map4k1, Atn1, Uhrf1, Mgmt, Eaf1, Elp6, Dnajc3, Trafd1, Tns3, Dhrsx, Nfkbib, Pum3,
Rgs19, Slc31a1, Dscc1, Dnajb11, Dtd1, Ndufa10, Selenos, Dars2, Uqcrc1, Cfap46, Defa31, Gimap8, Plekhg3, Relb, Ddost, Unc13d, Il2ra, Ruvbl2, Armh3, Dpagt1, Ankhd1, Tcn2, Polq, Mcm4, Pglyrp1,
Ntpcr, Sec11c, Basp1, Srprb, Gpatch4, Snrnp25, Emg1, Ivd, Dsc2, Slc38a12, Dlgap5, Cd2bp2, Ap3b1, Map3k20, Ube2s, Eef2k, Atp2a2, Mrpl23, Cacng6, Selenop, Pitrm1, Pde12, Bcl2l1, Nefh, Glmp,
Mtor, Usp5, Usb1, Lrrk1, Stat1, Lyrm4, Arhgef10l, Hat1, Brca1, Katnip, Nup85, Enox2, Arrdc4, Bcl3, Ttc23, Gtf3c6, Mrpl15, Zpr1, Mat2a, Dok3, Mcts1, Oip5, Myo7a, Fut4, Ube2k,
Fdx2, Aven, Gmppa, Mbd6, Thoc5, Plcb2, Zscan5b, Cdk5, Hspe1-rs1, Aldh16a1, Sumo3, Gas6, Gatb, Cpa3, Mrpl37, Stx8, Arhgap31, Wdr46, Bad, Trip13, Micall1, Ap2m1, Pemt, Mcoln2, Dbi,
Meox1, Lsm5, Cdk12, Rtn1, Pkd2l1, Fam174c, Fam162a, Pop4, Igflr1, Arfgef2, Pex14, Cxcl10, Tmem214, Coa4, Rer1, Pold1, Adora3, Agps, Il4i1, Kmo, Ndufs8, Pdia6, Osgin1, Snx11, Knop1,
Hyou1, Ndufb2, Slc7a5, Snx10, Drap1, Arhgap9, Ide, Mapkapk5, Pigq, Lmf2, Tyms, Afg1l, Psmd2, Pex10, Aldh3b1, Bhlhe41, Ncapg, Ccnb2, Tmem26, Wdr81, Msl3, Coq9, Tmem101, Mettl26, Rfx5,
Cd300ld4, Tmed1, Psme1, Fastkd1, Eif4g1, Uqcrh, Traf2, Psmb10, Rnaseh2a, Aspm, Gale, Washc3, Comt, Srfbp1, Nans, Ndn, Txn2, Pi4kb, Mrto4, Gpaa1, Snx33, Cad, Cdca7, Stimate, Mcoln1,
Bysl, Dnttip1, Rrm2, Tmem138, Ebna1bp2, Endog, Cish, Cyb5d1, Mgat4a, Nfkbie, Batf2, Hnmt, Igfbp7, Kntc1, Dctn1, Atp6v1d, Rbp7, Ccl8, Itpr2, Ears2, Noc2l, Hsp90b1, Ikzf4, Stk11ip, Muc1,
Tdrd7, Folr2, Acaca, Gpsm3, Poglut3, Fiz1, C1qc, Rmdn1, Esr1, Pdgfc, Bdh1, Pip5k1c, Gins4, Nceh1, Rpn2, Apex1, Mrps16, Pir, Uap1l1, Slc27a2, Vac14, Slc52a2, Qtrt1, Atad3a, Cd72,
Ak2, Rplp1rt, Plod3, C1qa, Parvg, Rpl27a, Anapc15-ps, Ndufs3, Ndufaf5, Fah, Mdh2, Coq2, Ppan, Ccnyl1, Il13, Eif6, Camp, Mkks, Mrpl3, Psmc2, Slc2a9, Eif4e2, Psmb7, Stard13, Fars2,
Afg3l2, Cdc45, Naglu, Cox7b, Slc38a10, Tedc1, Slc2a8, Uqcr10, Ahcy, Slc5a6, Etnk1, Slc38a6, Ccdc32, Nop16, Mlst8, Sar1b, Naf1, Hps5, Psmb3, Pole2, Senp5, Dohh, Gal, Cdc25a, Atp6v1c1,
Nkg7, G6pc3, Noc3l, Rasgrp3, Farp1, Kcnk6, Icam1, Gtf3c2, Cplane2, Cmbl, Pdpn, Fbxw9, Sema4a, Pafah2, Med12, Emp3, Coro1a, Trmt61a, Naga, Idh3a, Foxm1, Fcho2, Ndc1, Capn1, Parp14,
Pmp22, Dpep2, Sdhb, Gla, Parl, Colec12, Katnb1, Polr3f, Rps6ka4, Mon1b, Ggct, Atl3, Dnajb12, Stab1, Apool, Hamp2, Gss, Tubg1, Ssrp1, Iqcg, Smpd2, Ubfd1, Ghdc, Ptafr, Emc1,
Nup188, Thumpd2, Bpnt2, Uqcrq, Tapbpl, Dda1, Cstf2, Cetn2, Adat3, Zcwpw1, Atrn, Ung, Slc27a3, Mtfr2, Dpp9, Ubiad1, Ficd, Setdb2, Ctsa, Hspa8, Qdpr, Lipa, Ly96, Pik3ap1, Cenpa,
Uba7, Trpv4, Traf3, Capns1, Tmed7, Hmbs, Chaf1a, Ptpn23, Cd38, Snrpc, Abcb6, Chit1, Serpinf1, Chchd6, Cox6b1, Uqcc2, Csnk2a1, Atpaf2, Rfc3, Oas2, Pgd, Pccb, Il4, Stil, Zscan26,
Idh2, Rfxank, Dlat, Acad9, Nipsnap2, Spire1, Lad1, Pgm2, Noc4l, Timm23, Gata2, Rnasel, Apoc1, Topbp1, Fam78a, E2f1, Dok2, Rrs1, Chst13, Siglecl2, Shtn1, Mis18bp1, Urb2, Fas, Zdhhc16,
Ptges2, Wdr12, Ptpa, Lpar1, Ptrh2, Anxa4, Adi1, Tmem37, Rpe, Fbn2, Myg1, Eral1, Cd4, Plod1, Dcaf4, Gucd1, Psen2, Pparg, Cenpf, Micos13, Mbd3, Cep55, Fcer1a, Fbxo6, Osbpl7,
Nsdhl, Cks1b, Mvp, Cltc, Mrpl54, Steap3, Yif1b, Drosha, Gpnmb, Snrpf, Nrros, Eif3b, Mob3c, Rhbdf2, Eif2b2, Slc2a6, Pfas, Cdk1, Rbck1, Jchain, Jade2, Gusb, Esf1, Ndufaf2, Ikbke,
Tbc1d10b, Blnk, Nabp2, Pclaf, Poldip2, Smc4, Rab3il1, Slc30a1, Atp6v1f, Nit2, Tsc22d3, Pbp2, Sh3tc1, Rarres1, Wsb2, Gadd45gip1, Sec22c, Mtr, Mthfd1l, Pno1, Polr2l, Pank3, Phgdh, Mindy1, Pus1,
Psme3, Rpusd1, Arpin, Srpk2, Apex2, Vav2, Vps51, Dapk1, Tpsb2, Bora, Timm44, Ap1b1, Nqo1, Prorp, Rbm3, Ubtf, Lat2, Abcc4, Hk3, Mov10, Ctss, Dtl, Surf4, Ltb, Krt1,
Pbk, Ndufaf6, Arhgdia, Snx8, Cyb561a3, Lss, Tnfsf13, Pes1, Ap3d1, Agtrap, Kif15, Zmynd11, Nudc, Ndufs4, Mrps12, Cacna2d4, Sulf2, Cabin1, Fam98a, Tnfrsf8, Gosr2, Tmem208, Stoml2, Rhot2, L3hypdh,
Elovl1, Tlr4, Dtymk, Def8, Gsdme, Atad2, Spr, Sash1, C1qb, Rfc5, Sec13, Slc35b1, Elmod2, Dusp23, Ckap2l, Kif20a, Nupr1, Pdk4, Fuom, Coro1b, Tor3a, Bank1, Cd164, Ttyh3, Fkbp2,
Ifi35, Slc19a1, Tnfrsf17, Clptm1, Hps1, Fn3krp, Acsl5, Havcr2, Scimp, Dyrk4, Hs3st2, F13a1, Ms4a2, Rad51ap1, Il27ra, Acot11, Cnrip1, E2f4, Mki67, Stt3a, Lmnb2, Slc38a7, Manf, Fez2, Setd4,
Zwint, Nr1h3, Ccdc43, Chchd10, Atp13a2, Ino80, Ccn2, Guf1, Cenps, Sqstm1, Cndp2, Mad2l1, Mthfd1, Tmem144, Rbmxl1, Hspa4, Prr22, Myd88, Rgs12, Il17rb, Cox8a, Arrb1, Mtx1, Ttc27, Crls1,
Sccpdh, Cfap36, Chchd5, Gimap6, Aldh7a1, Chtf18, Fermt3, Sil1, Mrps15, Chaf1b, Lxn, Slc6a12, Gmip, Msrb2, Rnf123, Srsf7, Nudt2, Ece2, Dnm1l, Prxl2b, Ttll12, Rbm7, Man2b2, Rps19bp1, Dazap1,
Naa20, Rasgrp2, Os9, Usf2, Ppp2r1a, Tsc2, P2rx7, Atp8b4, Nop14, Vrk2, Nras, Ednrb, Tapbp, Ifitm1, Dhx35, Ltv1, Rnh1, Nr1h2, Kif2c, Lif, Polr2g, Iqck, Cntnap2, Brms1, Ndufb7,
Arhgap22, Pus7, Stx7, Ndufa7, Myo9b, Cops7a, Spryd4, Gbp7, Nmi, Pgap6, Casp4, Psmg2, Trip6, Mydgf, Ccna2, Pudp, Mettl3, Ppp1r3f, Akr1a1, Csnk2b, Lancl2, Ptrh1, Ccdc34, Myo5a, Gmppb,
Rtca, Tm4sf19, Oaf, Adrm1, Marco, Entpd7, Imp4, Slc25a46, Alg5, Cpne8, Acp5, P4hb, Slamf8, Tctn3, Atp6v0c, Tex264, Cep152, Pdss2, Pycard, Ccl2, Nadsyn1, C2, Acox1, Hectd3, Susd1,
Abce1, Mcm5, Rad23a, Ndufv1, Abcc3, Pkmyt1, Cul9, Card9, Hjurp, Rrp15, Tm6sf1, Ndufab1, Bax, Psmb5, Man2b1, Lrpprc, Bcl2l2, Gpr34, Tmem248, Apobr, Kif1c, Il3, Tmem126a, Ndufs6, Ift25,
E2f3, Odf2, Best1, Tap1, Tlr1, Tacc3, Ppihl, Recql4, Scarb1, Syncrip, Hdc, Arhgef18, Tk1, Cope, Gtf2ird2, Nrp1, Ptcd1, Blvrb, Abhd12, Smc2, Trap1, Med25, Kif20b, Mapk13, Odc1,
Il12rb1, Pmfbp1, Carmil2, Spred1, Ifitm2, Gstp1, Pdia4, Cdk4, Srpx, Mgat1, Polr3k, Chchd3, Pmf1, Grin3a, Vamp3, Ccdc9b, Tnfsf13b, Ninj2, Bin1, Rrbp1, Ptpro, P2rx4, Adap1, Rnasek, Slc35a2,
Eftud2, Ephb2, Ccl17, Klhl18, Pop7, Cd63, Eef2kmt, Pnpo, Sbno2, Atp2c1, Ttk, Oas3, Tpcn2, Gask1b, Ndufc1, Tomm22, Parp3, Gngt2, Ddx51, Me1, Idh3b, Gpr84, Bop1, Ccl19, Tmem147,
Dpcd, Znhit2, Msrb1, Fis1, Ttc39b, Ifrd2, Nr2c2ap, Comtd1, Prickle1, Pigo, Tspan10, Atp6v0a2, Fcrl1, Pigt, Rad54l, Yju2, Got1, Edem2, L3mbtl2, Ipo13, Ap2a1, Dnpep, Tuba1c, Slamf1, Dpp7,
Gna15, Hcfc1, Mcur1, Rnf19b, Ddx60, Chek1, Desi1, Itfg2, Tedc2, Pisd, Bola2, Frmd3, Cdkn3, Mcrs1, Tcirg1, Pcsk7, Acox3, Dennd1a, Lrrc41, Mmp14, Txnrd2, Exosc3, Hsph1, Rps21, Haus4,
Fasn, Olfml2b, Rpl26, Rrp12, Thoc6, Fcer1g, Ucp2, Rbp1, Cyfip1, Eny2, Gpatch2, Lgals3bp, Mgl2, Angel1, Slc49a4, Stat5a, Tysnd1, Chmp2a, Rpn1, Mgrn1, Dock1, Mtmr2, Alk, Lrpap1, Tymp,
Pfdn6, Lamtor1, Cdca5, Polr2e, Tpx2, Slc39a3, Nol6, Irak1, Rbm42, Tubg2, Jak2, Rhbdd3, Mak16, Dmwd, Mctp1, Gbgt1, Slc45a3, Dele1, P2ry6, Cmklr1, Abi3, Maf, Wdr90, Srm, Tnfaip2,
Dnaja4, Vamp8, Hapln3, Trmt1, Ssna1, Xrcc3, Prxl2c, Plau, Wdr4, Mtcl2, Stip1, Hsd17b14, Dgka, Smarcb1, Rbm28, Pdss1, Serpinb8, Rtl6, Ccnb1, Slc25a16, Drg2, Bloc1s5, Serpinh1, Hexa, Pld6,
Enc1, Nudt14, Cxcl11, Fam20c, Kpna2, Hint3, Ddias, Zmym6, Itpa, Alg3, Trim21, Abhd5, Mrps11, Ctsh, Mthfd2, Dnaaf5, Cd84, Rrp9, Ube2c, Hmmr, Txndc17, Cdc25b, Rbm4, Timm10, Hrob,
Letm1, Tmem134, Arhgef11, Acy1, Kif24, Lrmda, Dysf, Psmb8, Lamb2, Aco2, Mrps24, Psme2, Me2, Myo19, Aprt, Arsb, Spag5, Nagpa, Exosc5, Rab32, Mlec, Tspan32, Psmg1, Galnt1, Camk1g,
Colgalt1, Tor4a, Igsf6, Fes, Mgst2, Nat10, Mrps26, Sfxn4, Clec11a, Med24, Ankrd33, Dus1l, Cenpn, Acer3, Cenpw, Bbs1, Ncf4, Slc8b1, Timeless, Tmem268, Mthfs, Arhgef19, Ccr1, Slc9a9, Zdhhc12,
Mrps35, Entpd1, Tpra1, Sec61a1, Gpbar1, Parp9, Lsg1, Ms4a3, Galc, Lap3, Fancd2, Adck1, Iqce, Phpt1, Cenpm, Cxcl9, Asf1b, Capza1, Myof, Bub1b, Mlh1, Mettl1, Commd9, Tmem236, Nckap1l,
Camk1, Baz2b, Heatr3, Sf3b5, Pde6b, Cfp, Ercc1, Calr, Faap24, Ptpn6, Trim47, Ccdc24, Chfr, Cdc20, Cd40lg, Aunip, Fam174a, Pepd, Ergic3, Cdca3, Lamc1, Slc6a9, Parp12, Lst1, Mmp9,
Parpbp, Uck2, Tnfaip8l2, Gnb4, Ifih1, Tesc, Plagl1, Csrp1

Study: GSE30933
